Organism: Homo sapiens
Source: Enrichr library RNAseq Automatic GEO Signatures Human
Set type: genes differentially expressed between conditions of a GEO RNA-seq study

Up-regulated or higher (250):
IGFBP3, PRDM8, LRRTM1, GPNMB, CRHBP, PIK3R1, METAP1D, FHDC1, SPINT2, MMP3, DLX5, LHX6, EFNA5, PAM, RPRM, KIF1C, GALNT9, PCLO, ATF4, ARID5B, LGI2, SPP1, ELAVL2, NPTX1, GABARAPL1,
EIF4B, OLFM1, NXPH1, DSCAM, ACKR3, SYNPR, FOXG1, CIT, ZNF536, CACNA2D3, CDV3, VSTM2A, IGFBP5, GNAS, ABHD6, GRIA1, KCNH8, SLC32A1, SORCS3, ST6GAL2, CELF4, C1orf115, PLK2, CADPS, SYTL2,
ARID5A, CDH12, C8orf34, FAM43A, ENOX1, INSYN2A, SPOCK3, SNAP25, RASGRF2, SYT7, CITED2, PARM1, NAP1L2, ZNF385D, SIPA1L1, AKAP5, RGS8, ARX, SEMA3E, CNTNAP2, SP9, MKRN1, TENM3, BRINP2, ADAMTS5,
SLC4A10, CEP70, DSCAML1, ANK3, TCERG1L, ROBO2, RND3, CBLN2, ELMO1, MAMLD1, SIAH3, PRLHR, MTUS2, PCDH17, PAPPA, ETS1, HRK, GPRIN3, TSHZ3, PRNP, PTCHD1, PEG10, LMO7, SATB1, CADM1,
SLC17A7, ITPR1, LBH, PDCD4, PEG3, NR2F2, H1-0, AATF, ADCY8, NR2F1, KIRREL3, NRN1, RIMS2, WSCD2, IFT57, BCL11B, ARHGAP26, RAB3B, DLG1, KCNA1, PCDH10, RAB3IP, SLIT1, SARS1, PDZRN3,
BBC3, CEMIP2, SYT6, ATF3, MMP1, PCDH19, ABCB1, UBC, NEGR1, TRPM8, IGF1, SERBP1, HSPA12A, KCNJ9, TCIM, SH3BP5, NCAM2, ERBB4, DLGAP1, TLNRD1, POSTN, NPR3, WLS, INKA2, CAMK2N1,
ALCAM, ANKRD18B, MAGI2, EML6, NREP, UBE2M, KCNG1, RALYL, DYNC2I1, ABLIM3, SERPINE1, FBN1, LRP1B, DDN, SLC7A8, GAD1, GAD2, FAM222A, CALB2, RYR2, MYC, KCTD12, COL12A1, BDNF, MAGI1,
NCOA7, EDIL3, PTPRU, GABRG3, DOCK4, DIAPH1, IQSEC1, MAF, PPARGC1A, DLX2, KCNC2, JUN, ASIC2, SULF2, RFLNB, GNG4, VIP, CHML, FOSL2, SHISA9, DLX6, RPL8, TRPM3, EIF3B, SV2C,
PCNX2, IRAK1, SLC8A1, KCTD8, NRXN3, RCAN1, RXRG, PLS3, THRB, NRK, GRIP1, SLC24A2, KLHL1, CA10, SPRY2, COL19A1, BEX1, NR4A2, DLK1, PTPRT, FRMD5, PRKCB, GRIK2, DLX1, SLK,
PEX5L, PLPPR4, PAPPA2, RPL3, PRICKLE2, ADAMTS9, IGSF21, KLHL14, SYP, AFDN, KCNQ3, DNAJB6, CHGB, PDZRN4, SOX1, SCGN, KCNK12, PPM1L, LMNB2, BTG1, SIPA1L2, NSG2, HSPH1, SOX5, ALK

Down-regulated or lower (250):
PAX6, ANLN, ETV1, PDGFRB, NUF2, NRG1, CDK2AP1, KIF11, EOMES, NFIA, FAT3, GFAP, SPON1, ARHGEF26, TOP2A, GULP1, FRMD4B, EDNRB, PLPP3, FAM107A, TAFA1, RRM2, ATP13A4, LIFR, MCUR1,
ARHGEF6, ZEB1, CALD1, MGAT4C, CCNA2, MEGF10, PARD3B, HEG1, VLDLR, ARAP2, CKAP2, ADGRV1, KNTC1, MRC2, CHRDL1, PON2, RAB31, UACA, AQP4, PAQR8, NHSL1, CENPF, SCD, TMTC4, PHLDA1,
KIF26B, NCAPG, NEK6, TIMP3, HEPACAM, ZSWIM6, ZBTB20, TICRR, MDGA1, NCALD, PARP14, PTPN13, POU3F2, HEATR5A, RAI14, BCAN, ATAD2, KIF15, BRIP1, EPS8, NOTCH1, ITPR2, KNL1, XYLT1, MFGE8,
PREX2, CDK1, LRRC3B, EPHA6, F3, RHOJ, FSTL1, HTRA1, SLCO1C1, FABP7, TAFA2, SH3PXD2B, PEA15, LAMA1, CYRIA, FUT9, ZBTB18, ELAPOR1, LRIG3, GATM, LIPG, ABCA1, SGO2, NBPF10, TGFBR1,
SOX9, COL4A5, LHX2, SALL3, PDGFRA, WEE1, VIM, SYT4, DAB1, BMP7, DDAH1, MKI67, RFX3, NR2E1, DIO2, SLC1A3, ITGB8, PMP2, E2F7, SFRP1, OLIG1, CENPE, SPARCL1, CENPU, SEZ6L,
YAP1, INHBB, MTMR10, CDON, KCNN3, FBXL7, RFTN2, PAG1, S1PR1, FANCI, NBPF26, SLC15A2, EGFR, TMOD1, DACH1, ZFP36L1, IFI44L, SLC1A2, LTBP1, DLGAP5, PLCE1, SMC4, PSAT1, LRP4, TIPE3,
GLI3, ANXA1, TPX2, NUP93, CHST3, CCND2, SOX8, ECT2, ZFHX4, PDLIM5, SORT1, SYNE2, BOC, VCAN, ITGAV, CHEK1, ERBIN, SHROOM3, GAS1, LMO3, ATP1A2, ADRA2A, KCNK2, SLC7A11, SOX21,
CDK6, S1PR3, REEP3, ILDR2, STON2, ARL15, SATB2, MOB3B, LRIG1, STK17A, WSCD1, KLHDC8A, NDST3, GPX3, SPATA6, BMPR1B, SFXN5, ADGRG6, DCC, INHBA, NBPF19, GAB1, TTYH1, QKI, H1-5,
MOXD1, ENC1, IQGAP2, TNC, LPAR4, CTTNBP2, SMOC1, NOTCH2, CCDC175, BUB1, MIS18BP1, PTN, RGS4, NBPF14, ASPM, SLC44A2, WWTR1, FAM111A, FZD8, SRM, KCNJ10, MSN, SLA, ITGA2, H2BC17,
NUSAP1, HOPX, ZCCHC24, AIF1L, BRCA2, MLC1, CKAP2L, P2RY1, HUNK, SLC2A10, PRSS12, PMP22, LRRTM3, H2AC14, RFX4, RASSF2, KCNJ6, NEMP1, TFAP2C, VCAM1, NOTCH2NLA, PALMD, DOCK1, PTPRZ1, DOP1B

Gene set: Sox5 Overexpressing Neuronal Progenitors GSE89057 1
Study: GSE89057
